# CPC005 MCF7 6H-BRD-K31342827-10.0

Organism: Homo sapiens
Source: Enrichr library LINCS L1000 Chem Pert
Set type: genes differentially expressed after treatment with a drug or compound
Resource: https://clue.io/

Up-regulated or higher (26):
- AASS (aminoadipate-semialdehyde synthase)
- ABCF2 (ATP binding cassette subfamily F member 2)
- AP1S1 (adaptor related protein complex 1 subunit sigma 1)
- APOE (apolipoprotein E)
- ATP5PF (ATP synthase peripheral stalk subunit F6)
- BNIP3L (BCL2 interacting protein 3 like)
- CLCNKB (chloride voltage-gated channel Kb)
- CLPX (caseinolytic mitochondrial matrix peptidase chaperone subunit X)
- COCH (cochlin)
- CYP2E1 (cytochrome P450 family 2 subfamily E member 1)
- CYSLTR2 (cysteinyl leukotriene receptor 2)
- DDB2 (damage specific DNA binding protein 2)
- EHD1 (EH domain containing 1)
- ERG28 (ergosterol biosynthesis 28 homolog)
- HACD3 (3-hydroxyacyl-CoA dehydratase 3)
- HLF (HLF transcription factor, PAR bZIP family member)
- HLTF (helicase like transcription factor)
- IL1R2 (interleukin 1 receptor type 2)
- IPO7 (importin 7)
- ITGB4 (integrin subunit beta 4)
- NOTCH1 (notch receptor 1)
- NSUN7 (NOP2/Sun RNA methyltransferase family member 7)
- OSBPL3 (oxysterol binding protein like 3)
- SPP1 (secreted phosphoprotein 1)
- TRIM13 (tripartite motif containing 13)
- ZNF287 (zinc finger protein 287)

Down-regulated or lower (25):
- KXD1 (KxDL motif containing 1)
- SERPINB13 (serpin family B member 13)
- GUCY1A2 (guanylate cyclase 1 soluble subunit alpha 2)
- FDFT1 (farnesyl-diphosphate farnesyltransferase 1)
- SMNDC1 (survival motor neuron domain containing 1)
- RFC2 (replication factor C subunit 2)
- WASHC3 (WASH complex subunit 3)
- NRAS (NRAS proto-oncogene, GTPase)
- RAC2 (Rac family small GTPase 2)
- CRHR1 (corticotropin releasing hormone receptor 1)
- KNOP1 (lysine rich nucleolar protein 1)
- APOOL (apolipoprotein O like)
- CNOT4 (CCR4-NOT transcription complex subunit 4)
- ICAM3 (intercellular adhesion molecule 3)
- ITGA5 (integrin subunit alpha 5)
- NFKBIE (NFKB inhibitor epsilon)
- NUSAP1 (nucleolar and spindle associated protein 1)
- BTD (biotinidase)
- COL4A1 (collagen type IV alpha 1 chain)
- SLC19A4P (solute carrier family 19 member 4, pseudogene)
- FCER2 (Fc epsilon receptor II)
- DPY19L2P2 (DPY19L2 pseudogene 2)
- PLXDC1 (plexin domain containing 1)
- TMCO1 (transmembrane and coiled-coil domains 1)
- PLXNA1 (plexin A1)
